Organism: Homo sapiens
Source: Enrichr library LINCS L1000 Chem Pert
Set type: genes differentially expressed after treatment with a drug or compound
Resource: https://clue.io/

Up-regulated or higher (105):
ABLIM1 GLUL SLC2A3 HSPB8 AKR1C1 SHC1 EFEMP1 FN1 CYP4B1 ACTG2 TGFBR3 FBLN1 MYLK DNAJC6 CLU DAAM1 TAGLN OSR2 PALLD STAT3 KIF2C ARID5B FBN2 DNAJB2 SULT1A1
SDC2 LITAF BLVRB ACTA2 BEX1 OBSL1 GM2A OLFML3 DSTN FBN1 SLC7A11 ICAM1 PBXIP1 MSMO1 MAGED2 CLIC5 SERPINF1 DMAC2L MUC1 NFKBIA SST KDM3A MYL9 TPM1 DHCR24
IFI27 CFD TSPYL4 SPON2 SELENOP TPM2 TP53I3 RPS6KA2 HMOX1 PLLP ACKR3 NDRG1 STC2 FADS3 AKR1C2 FILIP1L SQSTM1 ARMCX3 FADS1 DLK1 CD55 NEFH C3 ABHD4 DHRS2
MATN2 ATF3 ITGAV YPEL5 FOSL2 CDKN1C GSTM3 OXTR DUSP1 EPAS1 GPC3 CNN1 ASS1 PDLIM1 VWF LBH TUFT1 LDLR IGFBP3 EFNA1 STAR VAT1 ZFP36 NXN KIZ
KLHL24 HMGCS1 FABP4 POR PXDN

Down-regulated or lower (90):
TRIB2, PCLAF, CCND1, HSPH1, RAD51AP1, SUV39H1, PCNA, GABRP, MYBL1, PLP2, CEP55, CA2, CDC25A, H4C3, PRIM1, ASF1B, ADRB2, EIF5A, ITGB5, MALL, CAPN2, IGHD, PNP, SLC43A3, RANBP1,
ETV1, FOSL1, ANPEP, NT5E, STX1A, TARP, RFC4, ALDH1A3, UBR7, RNF167, USP1, TMEM158, LPAR6, MCM3, DTL, MCM6, IGFBP2, PHLDA2, DUSP4, SLC1A3, POLE2, CAPG, ELF5, PHLDA1, MCM4,
ETV5, ZWINT, TIAM1, PDE4B, DUT, HELLS, CD9, OLFM4, MCM2, MCM10, MCM7, GINS2, RPA2, NET1, NRGN, RRM2, CBFB, NPY, CDC45, CENPU, IDO1, PRSS3, DUSP6, PLAT, TGFA,
CENPE, FEN1, SLC20A1, FABP7, CXCR4, SPRY2, SOX9, MTHFD1, HMGA1, H2AX, MUC5B, GINS1, BCL2, CBR3, MCM5

Gene list: LJP006 MDAMB231 24H-selumetinib-10
